Organism: Homo sapiens
Source: Harmonizome dataset CMAP Signatures of Differentially Expressed Genes for Small Molecules
Set type: small molecule perturbation
Association: gene-small molecule associations by differential expression of gene following small molecule perturbation
Measurement: gene expression by microarray

Increased expression (98):
- ADH7 (alcohol dehydrogenase 7 (class IV), mu or sigma polypeptide)
- AFF1 (ALF transcription elongation factor 1)
- ALG12 (ALG12 alpha-1,6-mannosyltransferase)
- ANK3 (ankyrin 3)
- APOA4 (apolipoprotein A4)
- AQP4 (aquaporin 4)
- BMERB1 (bMERB domain containing 1)
- BTF3P11 (basic transcription factor 3 pseudogene 11)
- CACNA1I (calcium voltage-gated channel subunit alpha1 I)
- CACNB3 (calcium voltage-gated channel auxiliary subunit beta 3)
- CAMSAP2 (calmodulin regulated spectrin associated protein family member 2)
- CCDC144A (coiled-coil domain containing 144A)
- CCDC181 (coiled-coil domain containing 181)
- CCL7 (C-C motif chemokine ligand 7)
- CDON (cell adhesion associated, oncogene regulated)
- CHRNA3 (cholinergic receptor nicotinic alpha 3 subunit)
- CNOT9 (CCR4-NOT transcription complex subunit 9)
- COX11 (cytochrome c oxidase copper chaperone COX11)
- CPTP (ceramide-1-phosphate transfer protein)
- CSNK1G1 (casein kinase 1 gamma 1)
- CYP4A11 (cytochrome P450 family 4 subfamily A member 11)
- DLG3 (discs large MAGUK scaffold protein 3)
- ECE1 (endothelin converting enzyme 1)
- EPB41L1 (erythrocyte membrane protein band 4.1 like 1)
- FAM163A (family with sequence similarity 163 member A)
- FAM86C1P (family with sequence similarity 86 member C1, pseudogene)
- FXYD2 (FXYD domain containing ion transport regulator 2)
- FZR1 (fizzy and cell division cycle 20 related 1)
- GOSR2 (golgi SNAP receptor complex member 2)
- GTF2A1 (general transcription factor IIA subunit 1)
- GUCY1A2 (guanylate cyclase 1 soluble subunit alpha 2)
- H1-0 (H1.0 linker histone)
- H2AX (H2A.X variant histone)
- H3C7 (H3 clustered histone 7)
- HFE (homeostatic iron regulator)
- HRH4 (histamine receptor H4)
- IFT140 (intraflagellar transport 140)
- IFT70A (intraflagellar transport 70A)
- IGLV1-44 (immunoglobulin lambda variable 1-44)
- ING2 (inhibitor of growth family member 2)
- ITPK1 (inositol-tetrakisphosphate 1-kinase)
- KIF1C (kinesin family member 1C)
- KIR2DS1 (killer cell immunoglobulin like receptor, two Ig domains and short cytoplasmic tail 1)
- KL (klotho)
- LARGE1 (LARGE xylosyl- and glucuronyltransferase 1)
- LILRB3 (leukocyte immunoglobulin like receptor B3)
- LRCH4 (leucine rich repeats and calponin homology domain containing 4)
- LTBP2 (latent transforming growth factor beta binding protein 2)
- MCAM (melanoma cell adhesion molecule)
- MED16 (mediator complex subunit 16)
- MMP16 (matrix metallopeptidase 16)
- MRC2 (mannose receptor C-type 2)
- NCR2 (natural cytotoxicity triggering receptor 2)
- NRP2 (neuropilin 2)
- OR2F1 (olfactory receptor family 2 subfamily F member 1)
- ORC5 (origin recognition complex subunit 5)
- PAPOLG (poly(A) polymerase gamma)
- PBXIP1 (PBX homeobox interacting protein 1)
- PCSK6 (proprotein convertase subtilisin/kexin type 6)
- PEX10 (peroxisomal biogenesis factor 10)
- PGAM2 (phosphoglycerate mutase 2)
- PIN1P1 (peptidylprolyl cis/trans isomerase, NIMA-interacting 1 pseudogene 1)
- PKD1L1-AS1 (PKD1L1 antisense RNA 1)
- PLCH1 (phospholipase C eta 1)
- POLL (DNA polymerase lambda)
- PPIC (peptidylprolyl isomerase C)
- RBPMS (RNA binding protein, mRNA processing factor)
- RGS5 (regulator of G protein signaling 5)
- ROCK2 (Rho associated coiled-coil containing protein kinase 2)
- RRAS2 (RAS related 2)
- SAMD4A (sterile alpha motif domain containing 4A)
- SEC14L5 (SEC14 like lipid binding 5)
- SEC24D (SEC24 homolog D, COPII component)
- SEZ6L2 (seizure related 6 homolog like 2)
- SLC22A7 (solute carrier family 22 member 7)
- SLC34A2 (solute carrier family 34 member 2)
- SLC6A2 (solute carrier family 6 member 2)
- SLC7A11 (solute carrier family 7 member 11)
- SOX15 (SRY-box transcription factor 15)
- SPEF1 (sperm flagellar and cilia associated 1)
- SRCAP (Snf2 related CREBBP activator protein)
- STEAP1 (STEAP family member 1)
- STK3 (serine/threonine kinase 3)
- SUGP1 (SURP and G-patch domain containing 1)
- SYNJ1 (synaptojanin 1)
- TAS2R1 (taste 2 receptor member 1)
- TECPR2 (tectonin beta-propeller repeat containing 2)
- TMEM259 (transmembrane protein 259)
- TNK1 (tyrosine kinase non receptor 1)
- UBXN1 (UBX domain protein 1)
- UGT2B15 (UDP glucuronosyltransferase family 2 member B15)
- WDR25 (WD repeat domain 25)
- WHRN (whirlin)
- WNT8B (Wnt family member 8B)
- ZMIZ2 (zinc finger MIZ-type containing 2)
- ZNF174 (zinc finger protein 174)
- ZNF446 (zinc finger protein 446)
- ZNF778 (zinc finger protein 778)

Decreased expression (98):
- EML4 (EMAP like 4)
- IFI6 (interferon alpha inducible protein 6)
- MACIR (macrophage immunometabolism regulator)
- DGAT1 (diacylglycerol O-acyltransferase 1)
- KIAA0753 (KIAA0753)
- MCTP2 (multiple C2 and transmembrane domain containing 2)
- USP6 (ubiquitin specific peptidase 6)
- RNF123 (ring finger protein 123)
- STEEP1 (STING1 ER exit protein 1)
- FBXW4P1 (F-box and WD repeat domain containing 4 pseudogene 1)
- CBL (Cbl proto-oncogene)
- GNL1 (G protein nucleolar 1)
- TRAF1 (TNF receptor associated factor 1)
- AKTIP (AKT interacting protein)
- RAB33B (RAB33B, member RAS oncogene family)
- GABRA2 (gamma-aminobutyric acid type A receptor subunit alpha2)
- OVGP1 (oviductal glycoprotein 1)
- GLCE (glucuronic acid epimerase)
- ACTR3B (actin related protein 3B)
- ADGRE1 (adhesion G protein-coupled receptor E1)
- TERT (telomerase reverse transcriptase)
- SPIDR (scaffold protein involved in DNA repair)
- USP5 (ubiquitin specific peptidase 5)
- ANXA2P2 (annexin A2 pseudogene 2)
- PHC1 (polyhomeotic homolog 1)
- APOBEC3C (apolipoprotein B mRNA editing enzyme catalytic subunit 3C)
- FKBP14 (FKBP prolyl isomerase 14)
- H2BC7 (H2B clustered histone 7)
- CD9 (CD9 molecule)
- BRAF (B-Raf proto-oncogene, serine/threonine kinase)
- C6orf47 (chromosome 6 open reading frame 47)
- SDF2 (stromal cell derived factor 2)
- FBRS (fibrosin)
- KMT5A (lysine methyltransferase 5A)
- RBM47 (RNA binding motif protein 47)
- HP (haptoglobin)
- SH2D4A (SH2 domain containing 4A)
- WNT16 (Wnt family member 16)
- RTL8A (retrotransposon Gag like 8A)
- CES3 (carboxylesterase 3)
- TFEC (transcription factor EC)
- H2AC8 (H2A clustered histone 8)
- C22orf46P (chromosome 22 open reading frame 46, pseudogene)
- CAPN15 (calpain 15)
- SPR (sepiapterin reductase)
- TMUB2 (transmembrane and ubiquitin like domain containing 2)
- INPP4B (inositol polyphosphate-4-phosphatase type II B)
- TTLL1 (TTL family tubulin polyglutamylase complex subunit L1)
- TOM1L1 (target of myb1 like 1 membrane trafficking protein)
- SNX16 (sorting nexin 16)
- CRY2 (cryptochrome circadian regulator 2)
- MUL1 (mitochondrial E3 ubiquitin protein ligase 1)
- USP20 (ubiquitin specific peptidase 20)
- ZNF675 (zinc finger protein 675)
- TRDMT1 (tRNA aspartic acid methyltransferase 1)
- FAM204A (family with sequence similarity 204 member A)
- CDA (cytidine deaminase)
- SPIN1 (spindlin 1)
- DUSP2 (dual specificity phosphatase 2)
- PDGFD (platelet derived growth factor D)
- PARP16 (poly(ADP-ribose) polymerase family member 16)
- GSDMD (gasdermin D)
- ANO10 (anoctamin 10)
- C5AR1 (complement C5a receptor 1)
- CD320 (CD320 molecule)
- PIGL (phosphatidylinositol glycan anchor biosynthesis class L)
- BGLAP (bone gamma-carboxyglutamate protein)
- BTF3P12 (basic transcription factor 3 pseudogene 12)
- VSIG4 (V-set and immunoglobulin domain containing 4)
- GID4 (GID complex subunit 4 homolog)
- GPR85 (G protein-coupled receptor 85)
- NCKAP1L (NCK associated protein 1 like)
- R3HCC1L (R3H domain and coiled-coil containing 1 like)
- DGCR11 (DiGeorge syndrome critical region gene 11)
- CLCN2 (chloride voltage-gated channel 2)
- TRAIP (TRAF interacting protein)
- FPGS (folylpolyglutamate synthase)
- TMEM209 (transmembrane protein 209)
- SCG5 (secretogranin V)
- TNRC6B (trinucleotide repeat containing adaptor 6B)
- STX11 (syntaxin 11)
- LIMD2 (LIM domain containing 2)
- EMID1 (EMI domain containing 1)
- ZKSCAN3 (zinc finger with KRAB and SCAN domains 3)
- PIK3R2 (phosphoinositide-3-kinase regulatory subunit 2)
- IREB2 (iron responsive element binding protein 2)
- CNTLN (centlein)
- NFE2L3 (NFE2 like bZIP transcription factor 3)
- S100A12 (S100 calcium binding protein A12)
- VEGFC (vascular endothelial growth factor C)
- TMA16 (translation machinery associated 16 homolog)
- CIAO3 (cytosolic iron-sulfur assembly component 3)
- DYNC2H1 (dynein cytoplasmic 2 heavy chain 1)
- RGS13 (regulator of G protein signaling 13)
- RHBDF2 (rhomboid 5 homolog 2)
- CHML (CHM like Rab escort protein)
- TRANK1 (tetratricopeptide repeat and ankyrin repeat containing 1)
- PDLIM2 (PDZ and LIM domain 2)

Gene list: bisacodyl-2435
